Organism: Rattus norvegicus
Source: Enrichr library DrugMatrix
Set type: genes differentially expressed in rat or human cells and tissues after a compound
Resource: https://ntp.niehs.nih.gov/drugmatrix/

Up-regulated or higher (349):
Arl1, F10, Plac8, Cdh1, Apoc1, Msrb1, Cyp7a1, Serp1, Rapgef4, Smad5, Rack1, Hacl1, Lyve1, Pabir1, Mgat1, Dnajb9, Rbbp7, Perp, Prxl2b, Canx, Clu, Acadl, Srsf5, Npm1, C1s,
Bsg, Ldhd, Acaa1b, Sqor, RT1-Da, Rps11, Rps17, Lcp1, Arf4, Arhgap8, Scp2, Jade1, Depp1, Rnaset2, Ctsh, Ccs, Ccl2, Rab5if, Cyp2c6, Ctla2a, Rpl10, Nipsnap1, Etf1, Mgat4b, Cd302,
Uxt, Atp6v1f, Cib1, Itih4, Cyp51, Rnls, Os9, Pyroxd2, Ssr2, Tmem205, Psma4, Emc3, Cenpi, Arl2bp, Gmppa, Gstp1, Fmo5, Adra1b, Cnn3, Ybx3, Dram2, S100a9, Hprt1, Sephs2, Rbp1,
Pcbp1, Adhfe1, Nr0b2, Dnajc3, Hmga2, Dpyd, Cdk19, Pigr, Adh4, Col18a1, Stat3, Hspa8, Tmed9, Slc4a4, C13h1orf115, C3, Polr2i, Lcn2, Nlrp6, Chst10, Cldn3, Creg1, Rpsa, Cdo1, Med20,
Htra1, Aldh16a1, Hck, Clns1a, Xylb, Cd74, Aox1, Fads1, Stap2, Prdx1, Glyatl2, Marchf6, Klkb1, Cotl1, Enpp2, Pecr, Akr7a3, Nipsnap3a, Sds, Id2, Adh1c, Ccng1, Npc2, Rps19, Ube2b,
Kdelr2, Cyp2a2, Proc, Psma5, Tpt1, C9, Klf15, Cidea, Rps8, Isyna1, Srsf11, Fgb, Cyp3a18, Lamtor2, Lrp1, SULT1C1, G6pc1, Rps3a, Smim7, Sdc2, LOC120101643, C2, Slpi, Acads, Mrps31,
Gcgr, Sirt5, Rps10, Cox7b, Cops4, Cxcl10, Zfyve21, Acaa2, Ubxn6, Naxd, Acadm, Psmd6, Acox2, Rps20, Aifm1, Abcb11, Clic2, Ik, Nrbp2, Fabp1, Mrpl43, Fabp7, Mrpl32, Oaf, Serping1,
Pgrmc1, Maob, Upb1, Tat, Slc22a7, Fgfr2, Cfi, Echs1, Ctsl, Psmb3, Hibadh, Plpp3, Pdia3, Sec23b, Ibsp, Ube2g2, Pck1, Scrn2, Ube2l6, Rnf5, C4bpb, Slc27a2, Pbld1, RGD1564906, Acox1,
Apoa2, Ppcs, Wfdc2, Psme2, Eci3, Apoa5, Rab17, Nlgn2, Cavin3, Hsd17b2, Stt3b, Dpp7, Gstt3, Fads2, Slc40a1, Enc1, Sdf2l1, Eif2s1, Decr1, Sft2d2, Sephs1, Gsta2, Glod5, Stmn1, Atp5f1a,
Bet1, Fndc3a, Psma6, Osbpl9, Hypk, Eif4ebp1, Dnpep, Psmb10, Rpl32, Vdac2, Txn1, Fkbp11, Cp, Selenow, Yipf5, Cpt1a, Sec11a, Tmem41a, Psmb9, Tnf, Psme1, Sod2, Adgre5, Clec4f, Mrpl9,
Atp1b1, Asgr1, Slc10a1, Slc48a1, Cstb, Nop53, Orm1, Azgp1, Rcl1, Fkbp1a, Hmox1, Ppp1r14a, Use1, Tardbp, Gstm1, Grn, Apcs, Serpina10, Aif1, Ywhag, Apoa1, Grhpr, Ctsc, Cxcl11, Dpagt1,
Adora3, Gsap, Rps15, Ehhadh, Lbp, Anpep, Swi5, Rps6, Ece1, Shmt2, Carhsp1, UGT1A6, Tmem176a, Scarb1, Gc, Mgat2, Wbp1l, Nupr1, Asgr2, Serpina3n, Rnd2, Hsd17b6, Jak3, Abhd2, Gpnmb, Myh9,
Cyb5a, Ssr3, Rpl10a, Nfib, Uso1, Wbp2, Pdpk1, Cxcl1, Adamtsl4, Prkd3, Herpud1, Manf, Sec11c, Akr1a1, Bri3, Vps51, Psmc4, Eef2, Cxcl9, Lyz2, Sdcbp, Rpl12, Kdelr1, Ephx1, Mat1a,
Pxmp4, Lamp2, Ace, Kcna2, Osgin1, Grpel1, Acsl1, Mtarc1, Irf1, Mgat3, Tyrobp, Selenof, Nit1, Stbd1, Pfdn5, S100a4, Fbxw5, C4bpa, Dohh, Tmem14c, Uqcrc2, Hp, Lgals3

Down-regulated or lower (251):
Aadac, Acly, Acss2, Acy1, Adss2, Adtrp, Agt, Ahcy, Akr1c14, Alad, Alas1, Alas2, Alb, Aldh3a2, Amacr, Amfr, Ammecr1l, Apoe, As3mt, Atp5f1c, Atp5f1d, Atp5mc1, Atp5mc2, Atp5mc3, Atp5po,
Avpr1a, Baat, Bckdhb, Bkgd, Bola3, Btf3, C18h18orf32, C1qa, C1qbp, C1qc, Ca3, Cabp7, Cbs, Ccdc126, Cdc50a, Cebpa, Ces1c, Cggbp1, Cideb, Cisd1, Cisd3, Ckap5, Clpx, Cmbl, Comt,
Cope, Cops9, Cox5a, Cpb2, Crem, Crot, Crym, Csad, Cth, Cycs, Cyp1a2, Cyp2c11, Cyp2c22, Cyp2e1, Cyp3a23-3a1, Cyp4f6, Dcxr, Ddc, Dgat2, Dhrs3, Dio1, Dmgdh, Dus1l, Dynlt3, Ebp,
Echdc2, Eef1b2, Enpp3, Ephx2, Esd, Etfb, Ethe1, Fahd2a, Fasn, Fbxo9, Fcna, Fetub, Fmo1, Fmo3, Foxa2, Ftcd, Fth1, Furin, G0s2, Gamt, Gbe1, Gchfr, Gck, Gckr, Gnmt,
Gsta3, Gys2, Hacd2, Hao2, Helz2, Hhex, Hikeshi, Hnrnpk, Hrg, Hsd17b10, Hspa5, Hspe1, Iah1, Igfbp3, Il1rap, Insig2, Irf2bpl, Isca2, Itm2c, Ivd, Khk, Pnp, Kynu, Lcat, Ldha,
Lhpp, Lipc, LOC100125365, Lsr, Luc7l2, Mal2, Map2k5, Mbl1, Mcee, Mdh1, Mdh2, Mgst1, Micos10, Mif, Mpc1, Mpst, Mrfap1, Mrpl15, Mrps25, Mrps5, Msmo1, Mst1, Mtarc2, Mtch2, Mtor,
Ndufa3, Ndufa5, Ndufb11, Ndufb5, Ndufb7, Ndufb8, Ndufs7, Ndufv2, Nedd8, Nfe2l2, Nme3, Nr1h3, Nr1h4, Nr3c1, Nrep, Nsdhl, Pah, Papss2, Park7, Pccb, Pdia4, Pemt, Pfkfb1, Pgam1, Pgk1,
Phb2, Phlda3, Pklr, Plbd2, Pmvk, Pnrc1, Ppa1, Ppif, Ppp1r3c, Prodh1, Prodh2, Prph, Psma2, Psmb4, Psmb7, Psmg1, Pts, Puf60, R3hdm2, Rarres2, Retsat, RGD1565157, Rnase4, Rnf8, Rpl23,
Rpl6, Samm50, Sar1b, Sdhb, Sdhd, Sec22b, Selenop, Serpina3c, Serpina3m, Serpind1, Slc25a25, Slc25a3, Slc25a30, Slc2a2, Slc37a4, Slco2b1, Smpd1, Snw1, Sparc, Spp2, Srd5a1, Ssna1, Stac3, Stard10, Sult1a1,
Sult1e1, Sult2a1, Sumo3, Tacr1, Tbca, Tcp1, Tfrc, Timm10, Timm23, Tmed7, Tmem150a, Tnfrsf9, Tsc22d1, Tsku, Tst, Ttc13, Tubb4b, Txnip, Ube2g1, Uqcrh, Urah, Urod, Vkorc1, Xpo7, Zfand6,
Zfp36l1

Gene set: Pyrogallol-1000 mg/kg in Water-Rat-Liver-3d
